UNC 0631
Homo sapiens, Harmonizome dataset DeepCoverMOA Drug Mechanisms of Action

Link: https://pubchem.ncbi.nlm.nih.gov/compound/53315868
Set type: drug perturbation
Association: gene-small molecule associations by differential expression of gene following small molecule perturbation
Measurement: protein expression by mass spectrometry

High expression (100):
- MYH7B (myosin heavy chain 7B)
- ACTN2 (actinin alpha 2)
- MYH2 (myosin heavy chain 2)
- MYH6 (myosin heavy chain 6)
- MYL3 (myosin light chain 3)
- MYH1 (myosin heavy chain 1)
- APOB (apolipoprotein B)
- PYGM (glycogen phosphorylase, muscle associated)
- MYL11 (myosin light chain 11)
- NDFIP1 (Nedd4 family interacting protein 1)
- APOE (apolipoprotein E)
- TTN (titin)
- LAPTM4A (lysosomal protein transmembrane 4 alpha)
- TPM1 (tropomyosin 1)
- NDFIP2 (Nedd4 family interacting protein 2)
- ITM2B (integral membrane protein 2B)
- FGFBP1 (fibroblast growth factor binding protein 1)
- NCOA4 (nuclear receptor coactivator 4)
- ITM2C (integral membrane protein 2C)
- CKM (creatine kinase, M-type)
- TMEM59 (transmembrane protein 59)
- GINM1 (glycosylated integral membrane protein 1)
- TAX1BP1 (Tax1 binding protein 1)
- RNF149 (ring finger protein 149)
- IFNGR1 (interferon gamma receptor 1)
- HGFAC (HGF activator)
- NBR1 (NBR1 autophagy cargo receptor)
- APLP2 (amyloid beta precursor like protein 2)
- TNFRSF21 (TNF receptor superfamily member 21)
- ZDHHC9 (zDHHC palmitoyltransferase 9)
- FGFR4 (fibroblast growth factor receptor 4)
- SPINT2 (serine peptidase inhibitor, Kunitz type 2)
- FDFT1 (farnesyl-diphosphate farnesyltransferase 1)
- F2RL1 (F2R like trypsin receptor 1)
- APP (amyloid beta precursor protein)
- TMEM200A (transmembrane protein 200A)
- HMGCS1 (3-hydroxy-3-methylglutaryl-CoA synthase 1)
- GJB3 (gap junction protein beta 3)
- MFAP3L (microfibril associated protein 3 like)
- CLN3 (CLN3 lysosomal/endosomal transmembrane protein, battenin)
- TSPAN3 (tetraspanin 3)
- TMEM248 (transmembrane protein 248)
- LRP10 (LDL receptor related protein 10)
- TNFRSF10D (TNF receptor superfamily member 10d)
- PLEKHB2 (pleckstrin homology domain containing B2)
- FGG (fibrinogen gamma chain)
- SLC49A4 (solute carrier family 49 member 4)
- CTSL (cathepsin L)
- MAP1LC3B2 (microtubule associated protein 1 light chain 3 beta 2)
- CALCOCO2 (calcium binding and coiled-coil domain 2)
- SLC38A2 (solute carrier family 38 member 2)
- F2R (coagulation factor II thrombin receptor)
- STARD4 (StAR related lipid transfer domain containing 4)
- MSMO1 (methylsterol monooxygenase 1)
- PTPRS (protein tyrosine phosphatase receptor type S)
- UGCG (UDP-glucose ceramide glucosyltransferase)
- SQSTM1 (sequestosome 1)
- TTYH2 (tweety family member 2)
- SCD (stearoyl-CoA desaturase)
- TPM2 (tropomyosin 2)
- BMPR1A (bone morphogenetic protein receptor type 1A)
- MYRF (myelin regulatory factor)
- HMGCR (3-hydroxy-3-methylglutaryl-CoA reductase)
- STEAP3 (STEAP3 metalloreductase)
- IL13RA1 (interleukin 13 receptor subunit alpha 1)
- IDI1 (isopentenyl-diphosphate delta isomerase 1)
- ADCY3 (adenylate cyclase 3)
- ACVR1B (activin A receptor type 1B)
- ACVR2A (activin A receptor type 2A)
- F3 (coagulation factor III, tissue factor)
- AREG (amphiregulin)
- SDC4 (syndecan 4)
- TMEM185B (transmembrane protein 185B)
- CLDND1 (claudin domain containing 1)
- SERINC3 (serine incorporator 3)
- TNFRSF10B (TNF receptor superfamily member 10b)
- TNFRSF1A (TNF receptor superfamily member 1A)
- SGMS2 (sphingomyelin synthase 2)
- DES (desmin)
- LDLR (low density lipoprotein receptor)
- SQLE (squalene epoxidase)
- INPP5J (inositol polyphosphate-5-phosphatase J)
- TYRO3 (TYRO3 protein tyrosine kinase)
- CD63 (CD63 molecule)
- BMERB1 (bMERB domain containing 1)
- PCSK9 (proprotein convertase subtilisin/kexin type 9)
- RNF167 (ring finger protein 167)
- CERK (ceramide kinase)
- HAS3 (hyaluronan synthase 3)
- TGFBR3 (transforming growth factor beta receptor 3)
- PRF1 (perforin 1)
- RNF13 (ring finger protein 13)
- DCBLD1 (discoidin, CUB and LCCL domain containing 1)
- MFGE8 (milk fat globule EGF and factor V/VIII domain containing)
- LRP11 (LDL receptor related protein 11)
- PLD3 (phospholipase D family member 3)
- CRIM1 (cysteine rich transmembrane BMP regulator 1)
- IL6ST (interleukin 6 cytokine family signal transducer)
- SERPINE2 (serpin family E member 2)
- CPA4 (carboxypeptidase A4)

Low expression (100):
- RNF111 (ring finger protein 111)
- ZNF644 (zinc finger protein 644)
- ZNF189 (zinc finger protein 189)
- GLA (galactosidase alpha)
- NMRK1 (nicotinamide riboside kinase 1)
- GATC (glutamyl-tRNA amidotransferase subunit C)
- ZNF28 (zinc finger protein 28)
- ZNF551 (zinc finger protein 551)
- CRCP (CGRP receptor component)
- FUCA2 (alpha-L-fucosidase 2)
- CTSZ (cathepsin Z)
- ACTL8 (actin like 8)
- BAG4 (BAG cochaperone 4)
- ZNF268 (zinc finger protein 268)
- SELENOS (selenoprotein S)
- ZNF845 (zinc finger protein 845)
- HEXA (hexosaminidase subunit alpha)
- ZNF7 (zinc finger protein 7)
- TOMM5 (translocase of outer mitochondrial membrane 5)
- ABHD18 (abhydrolase domain containing 18)
- BLOC1S3 (biogenesis of lysosomal organelles complex 1 subunit 3)
- B4GALT3 (beta-1,4-galactosyltransferase 3)
- ZNF57 (zinc finger protein 57)
- SCPEP1 (serine carboxypeptidase 1)
- PDGFC (platelet derived growth factor C)
- KANK3 (KN motif and ankyrin repeat domains 3)
- DOHH (deoxyhypusine hydroxylase)
- ZNF362 (zinc finger protein 362)
- TMEM160 (transmembrane protein 160)
- NQO2 (N-ribosyldihydronicotinamide:quinone dehydrogenase 2)
- GID8 (GID complex subunit 8 homolog)
- GBA1 (glucosylceramidase beta 1)
- ZNF525 (zinc finger protein 525)
- ZNF354B (zinc finger protein 354B)
- PPME1 (protein phosphatase methylesterase 1)
- NFKBIB (NFKB inhibitor beta)
- SH2D5 (SH2 domain containing 5)
- RABEP1 (rabaptin, RAB GTPase binding effector protein 1)
- ZNF724 (zinc finger protein 724)
- BCL2L12 (BCL2 like 12)
- SPC24 (SPC24 component of NDC80 kinetochore complex)
- ASTE1 (asteroid structure-specific endonuclease 1)
- TTC17 (tetratricopeptide repeat domain 17)
- RIBC2 (RIB43A domain with coiled-coils 2)
- ZNF600 (zinc finger protein 600)
- C12orf60 (chromosome 12 open reading frame 60)
- ZNF544 (zinc finger protein 544)
- ZNF729 (zinc finger protein 729)
- ZIC5 (Zic family zinc finger 5)
- ZNF14 (zinc finger protein 14)
- NECAB3 (N-terminal EF-hand calcium binding protein 3)
- PTMA (prothymosin alpha)
- ZNF417 (zinc finger protein 417)
- ZNF91 (zinc finger protein 91)
- SELENOK (selenoprotein K)
- NDUFB8 (NADH:ubiquinone oxidoreductase subunit B8)
- ZNF564 (zinc finger protein 564)
- PRX (periaxin)
- ZNF721 (zinc finger protein 721)
- UBAP1 (ubiquitin associated protein 1)
- MXRA7 (matrix remodeling associated 7)
- ISL2 (ISL LIM homeobox 2)
- GLRX (glutaredoxin)
- TPP1 (tripeptidyl peptidase 1)
- MEGF8 (multiple EGF like domains 8)
- ETV5 (ETS variant transcription factor 5)
- HELQ (helicase, POLQ like)
- TMUB1 (transmembrane and ubiquitin like domain containing 1)
- HMGXB4 (HMG-box containing 4)
- FUCA1 (alpha-L-fucosidase 1)
- RMDN2 (regulator of microtubule dynamics 2)
- SF3B5 (splicing factor 3b subunit 5)
- BDP1 (BDP1 general transcription factor IIIB subunit)
- ZNF627 (zinc finger protein 627)
- GANC (glucosidase alpha, neutral C)
- CALU (calumenin)
- PWWP3B (PWWP domain containing 3B)
- DPY30 (dpy-30 histone methyltransferase complex regulatory subunit)
- ZNF611 (zinc finger protein 611)
- HYCC2 (hyccin PI4KA lipid kinase complex subunit 2)
- STAT3 (signal transducer and activator of transcription 3)
- ZNF8 (zinc finger protein 8)
- HEMK2 (HemK methyltransferase 2, ETF1 glutamine and histone H4 lysine)
- PPP1R2B (PPP1R2 family member B)
- PREX1 (phosphatidylinositol-3,4,5-trisphosphate dependent Rac exchange factor 1)
- DST (dystonin)
- XTBD1 (XRN2 binding domain containing 1)
- CREBZF (CREB/ATF bZIP transcription factor)
- PDE2A (phosphodiesterase 2A)
- PIGX (phosphatidylinositol glycan anchor biosynthesis class X)
- ATMIN (ATM interactor)
- HINT2 (histidine triad nucleotide binding protein 2)
- ZNF557 (zinc finger protein 557)
- CHCHD4 (coiled-coil-helix-coiled-coil-helix domain containing 4)
- DENND4A (DENN domain containing 4A)
- CROCC2 (ciliary rootlet coiled-coil, rootletin family member 2)
- ATP6V1F (ATPase H+ transporting V1 subunit F)
- TIMM8B (translocase of inner mitochondrial membrane 8 homolog B)
- CABLES2 (Cdk5 and Abl enzyme substrate 2)
- CDC34 (cell division cycle 34, ubiquitin conjugating enzyme)
